# BRD-K79887735

Organism: Homo sapiens
Source: Harmonizome dataset LINCS L1000 CMAP Chemical Perturbation Consensus Signatures
Set type: small molecule perturbation
Association: gene-small molecule associations by differential expression of gene following small molecule perturbation
Measurement: gene expression by L1000 assay

Increased expression (263):
GPR15, PMVK, MYCNOS, HAUS7, SLC66A3, MXD4, BCL7C, TPSG1, NAA10, TWIST1, MRPL12, LIMS3, CHRNA6, DHX58, TNFRSF8, HEMK1, ABCA3, RHBG, RHOC, OXLD1, RORC, THRB, OGFOD3, CYBC1, THG1L,
CETN3, CENPX, TRABD, TRIM5, MFSD11, IL2RA, CARHSP1, SLC6A7, ZNF428, MAP3K12, COQ4, INVS, NPY6RP, TRADD, ACADS, TRAF4, PRKAG1, POGLUT2, GRIN2C, GSDMD, TNFRSF4, CLDN17, CBX8, KDM4B, FRMD8,
ACVRL1, CTSC, VAV2, HDAC11, BOLA1, FRMD4A, RUSF1, SCNN1B, PSD4, GFER, TMEM259, NBEAL2, EFNA4, TWF2, SMG9, PON2, PXMP2, FDXR, SIVA1, SLC35H1, CST5, UNC119, LY6E, POLM, MGMT,
PYCR3, PRDM12, IKBKG, TAF6L, IL17RC, P2RX4, SIN3B, HEMK2, CDHR5, IER3IP1, HOXB7, CDSN, CLPP, NUDT2, SLC12A7, ABO, RBPJL, DGCR6L, HMOX2, CHPF2, TEX13B, ING4, EN2, ANKRD40, ZNF821,
FASN, LAGE3, ELAC2, MKS1, ECH1, HOXB1, SPINK5, NPAS2, PDAP1, ZNF652, NPPC, PPP5C, PGLS, SAMD4B, IL10RB, PHC3, VIPR1, LAMTOR2, CASP8, TYMP, TEDC2, ZNF785, BAD, TEX264, PPCS,
PEX16, ARHGEF3, NT5C, CHST5, MRPL34, GUCY1B2, PCDHGB5, PMCH, PROCR, CLDN11, COASY, AAAS, ARF5, USE1, PDCD6, SLC34A2, MTUS1, EVA1B, GALT, AMH, TNFSF14, TREX2, ZNF771, RPAIN, CDK3,
RNH1, TTC23, HPSE2, ACSF2, BATF, STON1, GAS8-AS1, ATN1, P3H4, HIBCH, SERPINA6, CPLANE2, ZNF839, OR1G1, GATB, FAM3A, GRIN1, OPRPN, MLN, H2AC14, MCUR1, FZD2, FOXL2, AP4M1, TMCC1,
TIAM2, ZP2, NBR2, LYRM9, APRT, ERAP1, LACTB2, IFT38, SFTPC, ROR2, CAMK1D, PNMT, CD34, SEC24C, MOB3B, S1PR4, MZT2A, PTK6, CASZ1, SYMPK, TUSC3, TP53I3, TLK1, SNCG, PODNL1,
ZNF221, CYP26B1, GPS1, COQ6, FKTN, CCNP, DOC2B, BTNL8, IFI35, ACTR1B, BCAS4, ZNF343, DNAJC17, POLG2, FOXD1, FAM86C1P, AKT1, TAF1C, NFIC, EEF1D, TAFAZZIN, FHOD1, SLC67A1-AS, SOSTDC1, PXMP4,
HFE, EDN1, SPIDR, RNF170, PTK7, F2R, FLVCR2, VPS72, PRKCE, CCNJL, CBR3, MCPH1, HIPK2, OGDH, KRT8, CAMTA2, RNF24, CCDC91, IGFLR1, CLDN15, APBA1, SGCE, TMEM208, ACOT8, TMPRSS6,
ACD, SLC15A1, ACKR4, SFTPA2, CCIN, AMDHD2, SHB, H2AC13, CRYBB2P1, MXD3, HESX1, DCTPP1, TPGS2

Decreased expression (193):
AARS1, ST3GAL6, CAMSAP1, RERGL, JAG1, ARG2, EPHX2, MCM10, BTC, ERCC6L, NAA50, PTTG3P, RRP1B, SRPRA, MAPRE1, MBNL3, DBF4, CASC3, NPC2, CLTCL1, KLHL21, NUP155, PLAUR, CDH1, DHX57,
LRRC15, FAM168A, GFPT1, THADA, FBXO34, MTCH1, RRN3, PPP2R2A, NINJ2, PCYT1B, RRAGA, CDC25A, ELOA, CDK12, CYFIP1, TRIM24, PYGL, YES1, EPHA2, PIPOX, SLC22A3, GSPT1, DPF2, GCLC, P2RY13,
SRRM1, RAB1B, MAPK6, MYLK, RSU1, C9orf78, ZEB2, M6PR, KDM1A, MFSD1, SRF, DDI2, PLAA, PPP2CB, MNDA, IRF6, ZDHHC7, MED20, MTARC1, ARHGAP1, LASP1, SF3B2, IL1RN, CX3CR1, SBNO1,
UBE2Q1, PIK3CD, PRSS8, DLGAP5, CNOT1, MFN2, UTP3, RNPS1, IQGAP1, MAGED1, INTS6, TBC1D4, FCER1G, HMGB1, CNN1, TM9SF2, AGPAT1, ZNF106, KCNS3, ACTA1, TOPORS, CRKL, NKX2-2, DPYSL4, RCOR1,
YBX1, NEO1, UBE4B, LILRA2, PTPRN, HEXIM1, MARK1, MIR22HG, CENPC, FYN, URB2, CRISPLD2, AHCTF1, RAP2B, DIAPH2, ZNF257, PABPC4, SNIP1, MBNL1, SLC25A36, RTN3, RP2, BICRAL, CYBB, TARDBP,
GFOD3P, RNF38, RAC1, STX3, MMP9, CPAP, SIRAL2, SATB1, SLC7A5, KRT13, RNF6, CSDE1, CORO2B, VCL, STIL, ARCN1, ILF3, SF3B1, CDC5L, SLITRK3, ADH6, NCOA4, PARK7, H2BC21, BRD1,
DNTTIP2, CRMP1, ZNF165, PTTG1, DDX43, ZNF175, CASP9, CTSB, TUBA1B, MPHOSPH10, STRAP, FBXO7, CRISP3, GYS1, FUBP3, ACBD3, CCDC81, R3HDM1, TRIP12, VAMP3, RNASE3, HDAC1, MORF4L2, FAM171A1, SLC14A1,
NPTN, GZMK, EPHA5, TACC1, EIF4EBP2, GOT2, ARHGEF12, MPP1, CHML, PLK4, KCNB1, SLC34A1, CAPN1, DNAJC3, LMOD1, DYNC1I1, CABYR, SORBS2
